MGS173 Murine gastrocnemius age8wk mdx v ctl PMID 16261416
Mus musculus, Enrichr library SysMyo Muscle Gene Sets

Study: PMID:16261416
Set type: genes differentially expressed in disease samples or models against controls
Resource: http://sys-myo.rhcloud.com/

Up-regulated or higher (29):
Postn, Laptm5, Lgmn, Apoe, Mpeg1, C1qa, Igf2, Chrna1, Lgals3, Lcp1, Tmsb10b, Lyz2, Peg3, Tyrobp, Col5a2, Tmsb10, Ankrd1, Spp1, Rrad, Cpt1a, Mt2, Ctss, Maged2, Col3a1, Myog,
H2-Aa, Cd53, Tubb6, Myl4
